# Single-Cell Atlas Severe Covid-19 GSE150728 1

Organism: Homo sapiens
Source: Enrichr library RNAseq Automatic GEO Signatures Human
Set type: genes differentially expressed between conditions of a GEO RNA-seq study

Up-regulated or higher (250):
IFI44, CDY2A, NT5DC2, IFITM3, TXN, ACSS2, STAC3, RNASE1, POMP, YWHAE, ALDH1L2, ROMO1, CLU, SBNO2, IGKC, CTSD, S100A9, CKAP4, SERINC2, DEPP1, PELI1, SLC2A3, RAB5C, DHCR24, TRIB1,
CLEC11A, SEC61G, CAVIN3, PTMAP3, ADAM9, CLEC5A, JCHAIN, CSTA, GAS6, PLAC8, GNG5, IL1RN, PRDX3, RUMY1, H3C3, RBM47, MZB1, CPEB4, SPARC, CCR1, TFRC, POU2AF1, CXCL2, TRPV4, GK,
SPHK1, H2AC20, LRRC59, IGLC2, SLC39A8, SHCBP1, GM2A, AQP9, IGLV3-19, SEC61B, SPSB1, MXD1, UBE2J1, SOCS3, PKM, PGD, MPO, SIL1, PPIB, IRGC, NECTIN2, S100A12, OXCT2, IGLJ3, EPSTI1,
NDUFB1, IGLV2-23, ADAM19, SLC35B1, AGFG1, RRBP1, ARSB, MCM10, KLHL15, PLIN3, GCA, PDIA5, SCD, CD36, WASF1, FPR2, H2AC6, MUC1, HMGB3, TXNDC5, NFE2, NEIL3, BLOC1S1, TIMM8B, FNDC3B,
IGHG3, UBE2C, OR2BH1P, PIM1, EMP1, IGHGP, HIP1, SLPI, FCGR1A, PLBD1, CENPW, FAM197Y4, BOLA2B, RPS4XP19, H2AJ, HLX, IGLV3-25, ATP5ME, DYSF, TBL1YP1, PLSCR1, TRIM25, ACSL1, DNAJB11, DMTN,
CES1P1, LGALS1, FKBP1B, MAPK6, RP11-555K2.2, BMP6, PKHD1L1, CREG1, H2AC8, TGIF2LY, ITGA2B, HRH2, IGLC1, IGLV3-21, FLVCR2, IGKJ1, RETN, MX1, COX7B, TPTE2P4, VCAN, RBP4, MYBL2, HP, SCARB2,
AC090094.1, BFSP2, HJURP, QPCT, SQOR, RNASE2, COX5B, NANS, LAP3, UBTD1, RNASE3, IGHG1, FAM20A, ANPEP, AC092610.12, LMNB1, ADM, ARHGAP11A, SLC39A11, FAM89A, CR1, LCN2, CD63, BCL3, PSMC1P1,
CYP51A1, CCR2, LDLR, CTNNA1, S100A11, RP11-12A2.1, HPDL, CRACD, GPR84, CES1, TCN2, CLIC4, NUS1P1, TOR3A, PPIF, YWHAH, BCL6, PDLIM7, S100A8, EGFL7, IFI44L, IDH1, FCGR1CP, SLC22A4, MTHFD2,
H2AC11, IGHG4, PARP9, IFI27, SERPINB1, HM13, IL15RA, CTSA, CH17-8C20.4, ST20, IFI27L2, ARHGAP18, CLPB, NIBAN2, PRDM1, MYDGF, GGH, B4GALT5, ELL2, LILRB4, TLE3, NUSAP1, FCGR1BP, DOCK1, F5,
E2F2, FSCN1, ITGB3, TP53INP1, ATP5MF, SIRPD, SQLE, PKMYT1, TMT1B, PRDX4, H2AC18, FABP5, STAB1, FPR1, GMPR, IGHV3-15, MDFI, TREML1, DCP1A, ASGR2, MS4A4A, GAPDH, BUB1, COX7A2, MCEMP1

Down-regulated or lower (250):
TNNT3, AC159540.14, ZCCHC18, ARF1P2, RPS26P43, TMC8, VMO1, SLC4A1APP2, SNED1, CAPN12, RPS3AP4, LYRM9, RP11-22B10.3, SPSB3, RAB25, PCMTD2, CIMAP1D, TSPAN32, RPS6P25, ZCWPW1, KLRB1, HAGHL, AL596220.1, FAM166AP3, COL6A2,
BX682235.1, AC138969.4, PCED1A, RAI1, MS4A7, SYTL5, AMOT, FBLN5, RP11-451J24.1, CDH12P2, NUDT11, NLRP1, SH2D1B, GPR34, AC098824.6, AC016772.4, TAS2R14, SUGCT, TMEM47, BTBD8, RP1-228H13.1, PMS2P2, CXorf65, RPL12P29, RP11-635O16.1,
TRAPPC6A, RP11-350G8.4, AC004381.8, RP11-1023L17.1, YPEL1, PDE8B, EXOC5P1, AK5, ZNF404, C1QTNF3, KLRK1, PWWP2B, DGKK, AC016700.4, MEGF6, CARNS1, SMKR1, CEP78, DPEP2, MTCO2P17, RPS3AP26, CCDC191, TMEM42, RASA4, CTB-1048E9.7,
ZNF443, SIGLEC17P, HIGD1AP9, CA3, SLC2A4RG, CAMK1D, SUN2, RP4-669B10.6, ACTG1P10, CTC-325H20.7, PTGDR2, RPSAP6, MIB2, ALKAL2, LRFN1, CD1C, EFHC2, VCX, RPL23AP76, AUTS2, AL590763.5, PRB2, NBPF11, CYB561D1, TRAF5,
RP11-204M4.1, NSUN5P2, RP11-33E24.3, RNF17, CH17-472G23.4, IL18RAP, SAP25, MYO15B, CCDC7, ZNF441, NAALADL1, ZFPM1, D2HGDH, NOXA1, PA2G4P1, ZFP28, RPL21P44, RPL21P43, PPP1R9A, AC106901.1, HNRNPA1P27, RPL7P56, ZNF266, ZNF767P, RPL7L1P11,
LRRC24, GLUD2, MT1XP1, ZNF781, ZSCAN18, ZNF91, CTD-2576F9.1, RP11-713H12.1, ARRDC2, GTF3AP5, DSP, BAIAP3, ATP5MFP1, IL2RB, RP11-98J23.2, FCER1A, YPEL3, RASSF1, CYTH3, CIRBP, RP1-249H1.3, FBRSL1, DGKQ, ADAMTS10, MAGEB16,
HLA-DOB, ANKRD19P, RP11-23A22.1, RP11-174O3.1, RHOT2, RPS2P24, RPL21P41, ABCB1, FAM156A, ARVCF, OR4G3P, SNRPCP3, MICU3, RP11-402J7.2, RP11-182I10.2, IFNL1, CTB-60B18.23, LILRA4, RP11-632K20.7, IDUA, RP11-1E1.2, RP11-295P9.13, OR2L9P, RP11-705C15.2, FAM229A,
BOK, NAP1L2, ZNF853, CKB, ERCC6, RP11-163G10.4, FAM74A3, FAM43A, RPL21P129, GAPDHP66, AC018804.6, ABCA2, SLC44A2, HLA-F, CLIC3, MTCO1P40, TBC1D10C, RP11-1264N5.1, CYP2U1, MMP23B, CHCHD2P3, SFR1P1, DYNC2H1, CD7, MATK,
AC139085.2, MOAP1, RARRES2P3, BTF3P12, POU3F1, CDKN1C, ARL6IP1P1, PHEX, IL18BP, DOC2GP, RPL7L1P3, SPTSSB, RPS4XP22, DUSP2, PGAP3, CTD-2345H1.1, PILRB, ZNF165, LINGO3, ADGRE4P, PFKFB1, TENM1, PCDH20, SH3YL1, PLD4,
OR2H4P, FITM1, DMRTC1B, ARRDC5, NCR3, TBC1D10A, DLX4, CBX7, CTSF, SORL1, CLDN2, TMEM191A, MTND1P30, HES6, CCT4P2, MAGEE1, DAZL, SPPL2B, NSMF, ADGRE3, ZMAT1, C1GALT1P1, RP11-403I13.4, ZBTB45P2, PNRC1

Study: GSE150728
